CRCGN010_HEPG2_24H:L17
Homo sapiens, Harmonizome dataset Carcinogenome Chemical Perturbation Carcinogenicity Signatures

iq 2.4 um perturbation at 24 h in HEPG2 (Carcinogenome)

Set type: small molecule perturbation
Association: gene-small molecule perturbation associations by differential expression of gene following small molecule perturbation
Measurement: gene expression by L1000 assay

Increased expression (42):
HERC6 STK10 GPATCH8 MAP7 CAPN1 STAP2 MNAT1 CLPX SMARCD2 NR3C1 UBQLN2 E2F2 PPARG CXCL2 CHMP6 NOSIP TATDN2 C2CD2 RPL39L HDGFL3 PMM2 ABHD4 HLA-DMA NOTCH1 SIRT3
HLA-DRA SFTPB GOLGA8N KDM5A LCN2 IFIT1 PPIC NME2 RXYLT1 RPS6KA4 LAMP5 AMZ2 PLSCR3 OAS3 NFU1 PGAP2 QPRT

Decreased expression (32):
TLR4, LDHD, CCNB1, CCDC86, UGDH, ST6GALNAC2, HSD17B11, KDM3A, DNAJA3, CDKN1B, PCNA, POLR2I, TSPAN4, CASP7, CCNB2, IARS2, MAP4K4, IDH1, WDR7, ADI1, SAMSN1, ZNF586, PPP2R5E, PCK2, CTNND1,
HYOU1, EPHB6, TTLL12, FOXE1, NABP1, OSBPL11, PSMD8
